# AC-77-BC52_0.01uM

Organism: Homo sapiens
Source: Harmonizome dataset NIBR DRUG-seq U2OS MoA Box Gene Expression Profiles
Set type: drug perturbation
Association: gene-drug perturbation associations by differential expression of gene following drug perturbation
Measurement: gene expression by RNA-seq

Dose=0.01uM, 2-[4-[2-amino-4-(2-methylpropyl)-5-oxo-4H-imidazol-3-yl]-6-anilino-1,3,5-triazin-2-yl]guanidine (Novartis, 25055527)

Increased expression (10):
HSPB1, APRT, CST3, RPL18A, CSNK2B, ELOB, RPS15, PLEKHJ1, LOC112694756, STEAP3

Decreased expression (10):
RPL11, NFKBIA, RPS14, HRNR, RXYLT1, LRRC37B, CMTM3, RBPJ, RPS12, CUTA

Link: https://pubchem.ncbi.nlm.nih.gov/compound/25055527
